Organism: Homo sapiens
Source: CytoSig, expression response to cytokine treatment

Most responsive genes, best first:
- Up: PIM1, LGALS1, HBEGF, SDF4, SEC61G, CSTB, STT3A, DUSP5, CTSL, MBP, HNRNPH1, TAGLN2, IL17RA, MTHFD2, HNRNPL, EIF1, ACTB, DAD1, CDC42SE1, CLIC1, TXN, TMSB10, PFDN1, COX8A, HSPA9, NECAP2, COPE, TUBB4B, COX6A1, DDAH2, ACTN1, GMEB1, RABAC1, SOWAHC, ARF5, ISG20L2, CDK2AP2, PDSS1, KLF13, SSH1, NDUFA1, HMGCR, IER5, PLSCR1, GAPDH, DMWD, NDUFA13, YES1, EMP3, ATP1B3, LSM7, GPN1, MAP2K2, TMED2, DDX17, SSR2, TFG, BET1, PRDX1, ANXA2, SH3BGRL3, NDUFV2, GTF2F1, RBM3, MRPL20, RASA2, MAFG, CYP1B1, GLO1, COX7A2, EMP1, ACTR2, DDIT3, TIMP1, DNAJB9, CHD1L, KLF6, YWHAZ, KDELR2, BANF1, SLC44A1, SSR4, PGD, CCNE2, TUBA1C, CKAP4, CTNS, S100A6, STX2, VPS9D1, PSMB5, EBP, ARPC1B, PIM2, BARD1, LRP8, PLP2, MAFF, SH3GLB1, HYOU1, ATF4, DYNLRB1, LAPTM4B, POLG, CSNK2B, PNPLA6, PHF20L1, FLOT1, TNFRSF12A, NUCKS1, RNF19B, NT5DC2, TMEM184B, CNPPD1, ATP1B1, FAU, JUNB, SLC3A2, YWHAH, SCAND1, EGR1, TMED10, CSNK1A1, NET1, MBOAT7, ACADVL, PAK2, MMD, SLC11A2, EZR, RPN1, NFATC3, EIF4H, EIF4EBP2, FBXW7, NRP1, ILF3, ZBTB43, EIF3D, IL1RAP, GTF2H5, AKAP11, UBL5, TMEM258, HINT1, ARMCX6, CAPG, UQCRC1, CABIN1, TUBA4A, AKIRIN1, SERPINE2, LAPTM5, EGR2, ZC2HC1A, CAPNS1, IDH3B, LSM4, EIF4E2, SH2B3, NDUFB3, ATOX1, ERGIC3, BSG, ZER1, MKNK1, STK10, TRMT112, IKZF4, CDKN1A, SFXN1, SERPINB8, MRPL41, PSMB2, TTLL7, MOGS, C6orf62, CD63, ATP2B4, NFKBIA, MAD2L1BP, CDC123, CALU, IER3, UAP1L1, GNAQ, PRKAR2A, GINS2, EIF3I, RHOB, UFC1, CD81, ZNF264, UGP2, UBE2A, SCAF4, COX6B1, TRIM28, DNAJB1, PREP, MYH10, WDR73, ST6GAL1, RAB5C, XBP1, DGKD, SLC7A11, RPS21, TPM4, HNRNPR, DNMT1, THOC2, EWSR1, ERH, HSPA5, NAMPT, GSS, CD44, BCAP29, LRPAP1, RYBP, TFAM, S100A4, SRPRB, TOR3A, RAN, ZNF562, CD82, AP1G1, VPS33B, B3GALNT1, TMEM106C, REPS2, RPL29, ADCY7, TSG101, PPP6R3, C11orf24, GSK3B, HLA-F, BID, CD9, HSP90AB1, SP2, CLN3, USP7, BCL2L1, CDK2, GTF2H4, SRSF10, MED12, COPZ1, ACO2, CNIH1, TSPO, VCP, CSRP1, UBE2M, RRBP1, COX6C, ESRRA, BTG2, NOL9, ADORA2B, ATG9A, TXNDC15, EZH2, OS9, RAB1B, NEK7, LAGE3, SOS1, HNRNPK, TXNRD1, DAP, ORC6, SCAMP2, SAR1B, LMF2, GTF3C1, SLC10A3, DCPS, CDC34, RABL3, LMNB2, SHARPIN, PPP1R10, TRIB3, SRP54, DHDDS, USP14, TPM1, IDH2, CALR, SPTLC1, UGCG, TNFAIP8, PSMA3, WDR82, ANXA5, UBA1, GPAA1, SPCS2, ADPRH, DAPK1, TRAK2, BYSL, PHTF2, KIF3B, ASXL2, ACIN1, TOMM22, TMEM50A, ETFB, SSR1, SYPL1, DDX41, HAX1, MUS81, RAB5A, CSGALNACT2, RPS15, BCL2L13, TP53BP1, LDHA, PPP2R5E, IPO9, RAB27A, MANF, CERS2, ARMT1, POGZ, WTAP, SRP19, XIAP, FLNA, KLC1, TAOK1, ENDOG, RBBP5, TMEM259, ALAS1, NFAT5, CD58, UBB, NSD1, RBM42, ZMYM5, ARF3, SERP1, HIGD1A, POR, ZC3HAV1, GSTO1, CNBP, SLC39A6, SLC35B1, DDX21, TMCO1, SLC2A1, AKR1C3, DYNC1H1, CHMP2A, TPGS2, PSMD14, PLXNA1, SENP2, TSPAN13, SUPT5H, NABP2, DAXX, TNPO3, CLIC4, GLRX3, PPP4R3A, MPDU1, TTLL12, DPP3, EGLN1, ARID4B, CNOT3, PAK1IP1, TAF7, B4GALT4, CYP20A1, SLC20A1, KRT10, OPN3, MRPL28, TIMM8A, PITRM1, GART, CRK, PRPF40A, MPHOSPH6, TADA3, DIAPH1, PAICS, ABL2, DYNC1I2, MLEC, PSMD13, MCM4, FAM102A, CD151, RIOK3, POP7, CHD8, NOP10, MICA, NME6, TOR1A, RNPS1, TWSG1, PKM, CDC42, TERF2IP, GJC1, PRNP, ZDHHC3, ZNF654, MFAP3, CREB3L2, ARL2BP, TMEM214, PIP4K2A, NUTF2, CCNC
- Down: METTL7A, PERP, HDAC4, IFIT2, RNASEL, ZSCAN16, DNASE2, FAM8A1, NLK, N4BP2L1, C1orf54, PHIP, CITED2, KLHL24, NSMAF, CTDSP2, DPM1, PARP4, ADI1, ANKRA2, ITGAE, ANGEL2, MEGF9, FOXO1, NUP54, NISCH, NR4A2, FOXO4, OXSR1, LITAF, SRPK1, KAT6A, ACTR6, MYLIP, AGO4, MAP6D1, TARBP1, PTTG1IP, WRNIP1, CLK4, CLCN3, WDR59, RGS2, HMGB2, OSBPL11, CDKN1B, NFU1, AHI1, HSDL2, POLR1D, MOSPD1, AVPI1, USP47, DUSP1, ABHD2, CTSO, MID1IP1, IRF1, RFTN1, FAM3A, MKRN1, ZFYVE26, ZNF254, ATXN1, IGF2R, HEXB, IRS2, RPL14, GBP2, NDUFA6, HMG20B, TSC22D1

Cytokine: IL3